Organism: Rattus norvegicus
Source: Enrichr library DrugMatrix
Set type: genes differentially expressed in rat or human cells and tissues after a compound
Resource: https://ntp.niehs.nih.gov/drugmatrix/

Up-regulated or higher (285):
A2m, Aadac, Aadat, Abcb11, Acaa1b, Acaa2, Acadl, Acadm, Acads, Acadvl, Acat1, Acp2, Adhfe1, Adora1, Adtrp, Auh, Aifm1, Akr1a1, Akr7a3, Alad, Aldh3a2, Aldh6a1, Amfr, Anapc2, Ankrd13c,
Apoa1, Armcx3, Asgr1, Asgr2, Asic3, Atp5f1a, Atp5f1c, Atp5mc1, Atp6v1c1, Bckdhb, Bex3, Bola1, Bsg, C13h1orf115, C17h6orf62-ps1, C2, C3, Calm3, Camk1, Ccdc126, Cd74, Cdh1, Cela1, Chmp5, Chordc1,
Chpt1, Churc1, Cib1, Clta, Cmbl, Cops9, Coq9, Cox7b, Cpq, Cpt1a, Cr1l, Crym, Ctsh, Cul3, Cxcl9, Cyb5a, Cyp1a2, Cyp2c22, Cyp2c6, Cyp3a18, Cyp3a23-3a1, Cyp4f6, Ddc, Ddx27, Decr1,
Depp1, Diaph1, Dnaja2, Dnmt1, Ebpl, Echdc2, Eef1b2, Eif2s1, Eif2s2, Eif3h, Eif4ebp1, Emc3, Ephx1, Esd, Etfb, F10, Fabp1, Fabp7, Fads2, Fahd2a, Fam162a, Fasn, Fbxo9, Fbxw5, Fetub,
Fmo1, Ftcd, Gamt, Gars1, Gc, Gcgr, Gclm, Ghr, Gk, Glyatl2, Got2, Grpel1, Gsta2, Gstt3, Guk1, Haao, Hacl1, Hadh, Hexa, Hmg20b, Hmgb1, Hmgn1, Hnrnpk, Hprt1, Hsd17b10,
Hspe1, Hypk, Ifngr1, Itih3, Itih4, Kank1, Lamtor2, Lamtor4, Ldhal1, Lipc, Mfn2, Mgmt, Mgst1, Mif, Mogs, Mphosph8, Mrpl41, Mrps11, Mrps16, Mrps30, Mrps33, Mrps35, Mtx2, Naxd, Ncoa1,
Ndufa10l1, Ndufa3, Ndufa5, Ndufaf8, Ndufb5, Ndufs2, Ndufv2, Nedd8, Ninj1, Nit1, Nlrp6, Nme2, Nnt, Notch2, Nptxr, Nrbp2, Nrep, Nupr1, Orm1, Osbpl9, Pacc1, Pah, Park7, Pbld1, Pdia5,
Pebp1, Pemt, Perp, Pfdn1, Pfkfb1, Pgcka1, Plau, Pmpca, Pmvk, Pc, Pon2, Prkd3, Proc, Prph, Psma5, Psmb3, Psmb4, Psmb7, Psmc1, Psme2, Pxmp2, Pyroxd2, Rab29, Rab5if, Ran,
Rbbp7, Rbis, Rbm8a, Rbp1, Rdh10, Reep6, Rexo4, RGD1309362, RGD1564906, Rida, Rnf128, Rpl23, Rpl32, Rpl35a, Rpl6, Rps10, Rps11, Rps20, Rps6, Rps8, Rpsa, Sarnp, Scarb1, Scp2, Sdc2,
Sdf4, Serpina10, Serpina3n, Serpina7, Shmt2, Slc10a1, Slc22a1, Slc25a20, Slc25a33, Slco2b1, Smad5, Snrpb, Sod1, Sod2, Sparc, Spp2, St3gal6, Stau1, Sult1a1, Tacr1, Tbca, Tgoln2, Timm21, Timm8a1, Tm9sf1,
Tm9sf2, Tmem14c, Tmem150a, Tmem176a, Tmem205, Tmem256, Tmt1a, Tram1, Trap1, Tspan31, Ttc1, Ttn, Tuba1b, Txn1, Ubl3, Ugdh, Ugp2, UGT1A6, Upb1, Uqcrh, Urod, Use1, Usp14, Vdac2, Vdac3,
Vps35l, Vrk3, Washc3, Wfdc2, Xpo1, Ybx3, Yipf1, Ywhah, Zc3h15-ps3, Zfand6

Down-regulated or lower (315):
Sgta Serping1 Hspa8 Serpina3m Cisd1 Dnajc3 Jun Ndufs7 Mtarc2 Tsc22d1 Prlr Tat Lrp6 Gnpnat1 Gsta3 Rarres2 Cd302 Rpl39 Pcsk7 Sert1 Cpb2 Mst1 Jkamp Canx Crat
Lman1 Insig2 Sat2 Hal Sult2a1 Klf6 Kcna2 Ccdc80 Hsd17b6 Cyp2a2 Ces1c Srsf5 Dars1 Spcs3 C1qc Ctsc Fmo5 C4bpb Fos Rnf139 Ppp2r1b Rps17 Hao2 Trib1 Btg2
Anp32a Ldha Fah Slc39a8 Acox2 Copz1 C18h18orf32 Thada Immt Crb3 Slco1a1 Otc Cycs Apoa5 Ahcy Ppif Plpp3 Uso1 Acsl4 Gda Ndufb10 Slc40a1 Pgrmc2 Pgap2 Nudt4
Apoa2 Rtcb Eef2 Vkorc1 Cth Psmd2 Tpt1 Agxt2 Agrn Gjb1 Rbm48 Ppa1 Dstn Echs1 Serpind1 Ca3 Tubb4b Adh1c Magt1 Fbp1 Mcee Glod5 Tob2 Gck Ndufb11
Arhgef7 C1qb Urah Ddhd1 Phb2 Gnmt Tmed2 Clp1 SULT1C1 Golga7 Fads1 Egln1 Irf2bpl Hp Alb Bacc1 Nsmaf Zfp513 Baat Slc2a2 Ctss Znrf1 Serpina3c Helz2 Cp
Sec63 Khk Ebp Rdh7 Rnf103 Wbp1l Atp5mc2 Plk2 Akap4 Rps3a Tmem50a Pdia4 Pitpnb Akr1d1 Apoc1 Abcc2 Cyp2c11 Adipor2 Pnp Nedd4 Rpl12 Lamp2 Cdc42 Klkb1 Prdx2
Dgat2 Tm4sf4 Cox5a Gldc Enpp3 Gdf15 Hspa5 Dpys Comt Dmgdh Cdc50a Fth1 Pecr Pon1 Pts Thnsl2 Rnh1 Ntmt1 Slc25a45 Trim28 Atp2b1 Map2k5 Serf2 Sft2d2 Arf5
Unc93b1 Unc5a Cavin3 Sigmar1 Popdc2 F5 Cpd Secisbp2l Cdip1 Rpl10a Apoe Creg1 Mrpl30 Stt3b Steap3 Cdo1 RGD1565157 Pgam1 Gstp1 Med1 Oxa1l Hmga2 Gadd45a Npc2 Rpl29
Tpcn1 Slc25a3 Atf3 Cyp2e1 Ibsp Pgk1 Msl2 Shfl Samm50 Mrps5 Rack1 Tmbim6 Gsap Nlgn2 Ang Nr0b2 Gbe1 Tcp1 Ephx2 Cpne3 Atp5mc3 Nfib Crot Pnrc1 RGD1561181
Fgb Pdk4 Rps19 Col4a1 Angel2 Ccl6 Cd63 Eif5 Nr1h4 LOC685548 Slc25a30 Tdrd7 Mtch2 Hdac1 Inhbe Ppp1r3c Npm1 Papss2 Abi1 RGD1565889 Slc25a25 Retsat Rps15 Zfp36l1 Rexo2
Selenbp1 Srd5a1 Zfp36 Coq7 Cnot8 C1qa LOC120101643 Aspg Smpd1 Ier2 Grhpr Slc22a18 Prodh2 Pgap6 Psmg1 C4bpa Tmed7 Klf9 Ddx6 Zfhx4 Jpt2 Azgp1 Plg Cideb Ndufb8
Alcam Apcs Msmo1 G6pc1 Nit2 Nsdhl Tst Sult1e1 Egfr C9 Clec4f Rad23b Zbtb7a Cxcl12 HSD3B Plaat3 Acly Sc5d Rcbtb2 Acsl1 Serp1 P4hb Pttg1ip Adam10 Selenop
Csad Btbd2 Hrg Sec11a Adora3 Eci3 Mrps7 Akr1c14 Stac3 Ppp3ca Pigr Sumo3 Icam2 CES5 Lrrc42

Gene set: Miconazole-200 mg/kg in Corn Oil-Rat-Liver-3d
